# Vincristine-0.05 mg/kg in Saline-Rat-Bone marrow-5d

Organism: Rattus norvegicus
Source: Enrichr library DrugMatrix
Set type: genes differentially expressed in rat or human cells and tissues after a compound
Resource: https://ntp.niehs.nih.gov/drugmatrix/

Up-regulated or higher (295):
Rnasel, Ankrd13c, Tuba1b, Mgmt, Laptm5, Atp5mc3, Dnpep, Stt3b, Rreb1, Ceacam1, Nme2, Atp5po, Irak1, Arrb2, Gmfg, C17h6orf62-ps1, Rgs2, Nipsnap3a, Mmp9, Tmed2, HIAT1, Lrg1, Fcna, Cd48, Cd74,
Cept1, Rpl23, Plbd1, Gpsm3, Fgl2, Lamp1, Bzw2, Tln1, Sdf4, Vdac3, Kdelr2, Tspan3, B3GNT1, Park7, Rnf130, Sod2, RT1-DMb, Cpa3, Ankrd10, Mdh2, Ivns1abp, Pdlim1, Ldhal1, Pnp, Cdc42,
Vim, Chst12, LOC120101643, Ctsf, Clns1a, Inpp5b, Wdr1, Rhog, Triobp, Il16, Jchain, Rilpl2, Tgoln2, Sh3bgrl3, Zfp36l2, Nfe2l2, Dhx38, Cd53, Bcap31, Rsl1d1, Fth1, Psme2, C1qb, Ostf1, Cdv3l1,
Atp5f1a, Uqcrc2, Hp, Tmed10, Cox5a, Vsir, C1qc, Son, Akr1a1, Ralb, C2, Pon2, Cdc50a, Ranbp9, Tagln2, Coxfa4l3, Dstn, Prr13, Fgf9, Cert1, Lrrfip1, Slc40a1, Ifngr1, Rab27a, Ssr2,
Pgk1, Rpl10, Rps20, Psma5, Tnfsf13, Rps3a, Stk10, Pglyrp1, Itpa, Acta2, Ptpn18, Uqcrh, Lsm5, Clec4a3, Lyl1, Wipf1, Commd8, Ptpn11, Lsp1, Rbm8a, Glul, Ahcy, Cbfb, Sirt7, Vdac2,
Ece1, Arhgdib, Snrpb, Calm2, Arhgef3, Emc10, Ctla2a, Marcks, Snrpel1, Ndufa5, Lcn2, Prg2, Rps11, Cd14, Myadm, Stk38, Akt1, Anapc5, Glb1, Arl8b, Ccl6, Gusb, Rpl12, Mrpl17, Flna,
Acaa2, Mtarc2, C1qbp, Rtl8a, Oas1k, Atp6v1a, Spop, Cotl1, Cd44, Trappc13, Ubl3, Lcp1, Trex1, Mrfap1, Lgals3, Ptpro, Fcgrt, Rab6a, Phb2, Tmem50a, Usp14, Gdi2, Dnase2b, Stat3, Gbe1,
Tmod3, Nkg7, Rps8, Npm1, Sec11a, Rnaset2, Tyrobp, Psma6, Cpne3, Cd63, Rnasek, Arf4, Itgb2, Rpsa, Rack1, Bri3, Selenoh, Uba2, Myh9, Trim27, LOC100910973, Nfe2, Ldha, Lcp2, Dock8,
Rasa3, Cd37, Msl1, RT1-Da, Ptpn6, Rps19, Spcs3, Hspe1, Arhgap45, Ap1s2, Psmc1, Rbbp7, Mgst1, Unc93b1, Tcp1, Rassf5, Rab5if, Macroh2a1, Rps6, Srgn, Chmp5, Sod1, Babam2, Txn1, Aif1,
Tomm22, Fcnb, Atp6ap2, Sub1, Tmed7, Copb2, Cma1, Shisa5, Osbpl9, Tm9sf2, Snw1, Fbxw5, Rpl6, Mxd4, Rbis, Anxa1, Sf3b2, Cxcl12, Ube2j2, Tln2, Rpl32, Txnip, Hopx, Ndufa3, Selenof,
Nomo1, S100a4, LOC366772, Cr1l, Hmgn1, Cops4, Hck, Rheb, Smap2, Chchd3, Dnajc9, Sypl1, Stmn1, Skap2, Polr2g, Pttg1ip, Zfp36l1, Stard7, Pcbp1, Pgam1, Serbp1, Arl2bp, Hnrnpk, Pacc1, Cggbp1,
Notch2, Rnpep, Cebpd, Pgap6, Hnrnpm, Gstp1, Sptbn1, Dgat2, C1qa, Cfl1, Tmed9, Lypla2, Npy, Capg, Baz1a, Ggh, Dnmt1, Diaph1, Atp5f1c, Sdcbp

Down-regulated or lower (305):
Mcpt1, Mki67, Ppm1f, Hk1, Cpeb4, Dut, Arl4a, Pld2, Emc6, Grm7, H1f0, Id3, Mxd3, Gata1, Ptpa, Isca1, Urod, Iqgap3, Serpina3m, Hmbs, Kcna2, Tp53, Pabir1, Tcp11l2, Pklr,
Zranb3, Puf60, Usp7, Atosb, Slc7a7, Anapc15, Mgat3, Adra1b, Isca2, Brd2, Slk, Mov10, Folr1, Mpp1, Vom2r40, Dhrs1, Cmpk2, Smco4, Ran, Cdc25b, Cd320, Srrm2, Tpt1, Spc24, Deaf1,
Pom121, Snx3, Chst10, Grik5, Khk, Smox, Hal, Minpp1, Gda, Gldc, Kifc1, Apeh, H2az2, Atp1b3, Lrba, Nxt1, Abcb6, Dhrs11, Bsg, Arhgap8, Adam10, Nrbp1, Hipk1, Ibsp, Srd5a3,
Phospho1, Ghdc, Scn4a, Alad, Slc6a18, Vps25, Bsdc1, Adora3, Coa5, Ccng1, Slc4a1, Musk, Pkd2, Ddx1, Tmpo, RGD1564906, Psmd13, Ctbp1, Adra1d, Vipr1, Ucp2, Stx1b, Katnbl1, Ezh1, Atg101,
Psmd4, Gatad2b, Rai14, Faap24, Cnn2, Tpsb2, Septin5, Cdr2, Rpl39, Ubl4a, Prdx2, Ypel3, Ppp1r9b, Fech, Limd2, Thpol1, Inhbe, Creg1, Mpst, Maf1, Asic3, Prpsap2, Mgat1, Popdc2, S100a9,
Polr2c, Acyp1, Ccne1, Ca2, Pcyt1a, Pcna, Lig1, Samm50, Capn9, Rapsn, Banf1, Copz1, Eif3g, Glod5, Hpn, Ubqln4, Trir, Usp5, Fam89b, Pycard, Carhsp1, Abcb10, Cyb561a3, Bach1, Orm1,
Rbm3, Tnfsf12, Psmc4, Nlgn2, Pcmtd2, Lgals3bp, Cndp1, Rmnd5a, Foxa3, Sars1, Eef1e1, Furin, Btg2, Ccr5, Cxxc5, S100b, Kmt2b, Hmox1, Pth2r, Arl5c, Slc14a1, Lig4, Clcn1, Pecr, Odc1,
Arf5, Ypel4, Tacr1, Abtb1, Fam117a, Ptp4a3, Dek, Abhd14b, Fn3k, Ppp1cc, Rnf10, Asns, Hbs1l, Bloc1s2, Nedd4l, Ncaph2, P2rx2, Cd36, Otud3, Rec114, Xpo7, Ccni, Hmga2, Padi3, Gss,
Tprg1l, Or7a38e, Nptxr, Mrps5, Mylk2, Dpf1, Gadd45a, Rsad2, Map2k5, Pts, Alox15, Wbp2, Ccna2, Araf, Guk1, Pip5k1c, Anapc2, Prph, Slc25a21, Gclm, Ncoa3, P2rx7, Tmem14c, Usp2, Slpi,
Adra2b, Tmem86a, Smad5, Urah, Tubb4b, Ywhag, Kcnn4, Mmp14, Mbd3, Capn15, Pfkl, Ewsr1, Dusp14, Hspa8, Cyb5a, Apoa1, Lyz2, Adora1, Alpk3, Dohh, Setd1a, Amfr, Mag, Crmp1, Hemgn,
Ebf1, Chrna1, Polr2i, Ifrd2, Mkrn1, Ube2b, Baat, Cyp1b1, Bnip3l, Abtb2, Stmp1, Trak2, Kel, Dazap1, Srsf5, Sparc, Gtpbp2, Cabp7, Psmd3, Rhoc, Hrk, Plcl2, Rabl6, Farsb, Cdkn3,
Tfrc, Lbr, Ybx3, Ppp4r3a, Prf1, Akt2, Pcsk7, Tnf, Bola3, Efnb3, Ubqln1, Exoc3l4, Mybl2, Dapk1, Bcas2, Mob2, Tmcc2, Rgr, Gypc, Alas2, Sert1, Atp1a3, Taldo1, Dusp2, Med25,
Bpgm, Nipsnap1, Emb, Eif4g2, Pip4k2a
